# GSE201882,GSE201883 3 V 5 INTERFERON GAMMA MOUSE

Organism: Mus musculus
Source: Enrichr library RummaGEO DrugPerturbations 2025
Set type: genes differentially expressed after treatment with a drug or compound
Resource: https://rummageo.com/

Up-regulated or higher (58):
Myo19, B4galt4, Zhx3, Foxred1, Spc25, Nrf1, Akirin1, Ino80d, Klf8, Srsf6, Hook1, Ttbk2, Med15, Fam241b, Cyth2, Gas2l3, Pcif1, Entpd7, Cibar1, Nfatc2ip, Papolg, Cpeb4, Setd1a, Slf1, Leng1,
Crnkl1, Ccdc112, Carns1, Pals1, Cln5, Tipin, Crkl, Mtfr2, Mphosph6, Flywch1, Hexim1, Rnf149, Clspn, Nup42, Stimate, Soat1, Egr1, Pex19, Ranbp6, Terf2ip, Tmem68, Taok3, Coro1a, Snapc1, C2cd2l,
Msantd4, Cfap36, Mark2, Paqr8, Ell2, Cdc6, Ska2, Ino80b

Down-regulated or lower (290):
2900026A02Rik, Ablim1, Acsl3, Adamts1, Adamts5, Adgrl2, Adra1d, Aldh2, Ankub1, Apol6, Aqp5, Arid5b, Arl4a, Arl4c, Arrdc4, Aspa, Atp6v0a4, Auts2, Avpi1, Bahcc1, Barx2, Bbox1, Bcl11a, Bcl11b, Bcl9l, Bmp2,
Brinp3, Btbd3, Bzw2, Cacna1g, Cald1, Camk2n1, Casq2, Cavin2, Ccnd2, Cd200, Cd248, Cdca7l, Cgnl1, Chdh, Chst1, Clip2, Col6a2, Cp, Cpne8, Crybg1, Csf1, Ctnnal1, Cxcr4, Cyp1b1, Cyp26b1,
Dact2, Dbi, Ddit4, Ddit4l, Deptor, Dhrs3, Dlc1, Dsg3, Dspp, Dst, Dusp18, Dyrk3, Edn1, Efnb1, Egflam, Ehf, Enah, Enc1, Enox1, Hlf, Epb41l4a, Ephb4, Eppk1, Eps8, Erf,
Ets1, Etv6, Fads2, Fat2, Fbxo32, Fermt1, Fgf1, Fgfbp1, Fibin, Fjx1, Flrt2, Flt1, Foxc1, Foxp1, Foxq1, Fras1, Frmd4a, Fst, Fzd7, Gata3, Gclm, Gja1, Gjb3, Gnl3, Golim4,
Gtpbp4, Has2, Hk2, Hrct1, Hs3st1, Hyal1, Id2, Id4, Iffo2, Igfbp5, Igsf3, Il17rb, Il1r1, Il7, Inhba, Inhbb, Inpp1, Irf2bp2, Irf2bpl, Irs1, Irx3, Itga8, Itgb3, Itpripl1, Jag1,
Kcnj4, Kcnn4, KIAA0040, KIAA1217, Kif26b, Kit, Kitl, Klf13, Klf3, Klf4, Klf5, Klf6, Klf7, Knop1, Krt14, Krt6a, Lad1, Lama4, Ldlr, Ldlrap1, Lgr4, Lgr6, Lhfpl2, Lifr, Lima1,
Lin28b, Lpar6, Lrrc75b, Lrrfip1, Lsmem2, LTO1, Macc1, Mafb, Mast4, Mecom, Mex3a, Mfsd2a, Mrgpre, Msh5, Mtss1, Mutyh, Nacc2, Nav2, Ncam1, Ndrg1, Nedd4, Nfia, Nfic, Nkd2, Myc,
Notch1, Npr3, Nr2f2, Nrep, Nrip1, Nrp2, Ntrk2, Oxsr1, Pakap, Palld, Palmd, Pappa, Pawr, Pbx1, Pde4b, Pdgfb, Pdgfra, Pdzrn3, Peak1, Pex5, Phlda1, Phlpp1, Pi15, Pik3ip1, Pik3r1,
Pitpnc1, Plch2, Plec, Plekha7, Plekhh2, Plin2, Plk2, Plxdc2, Pmepa1, Polr1g, Polr3g, Ppargc1a, Ppargc1b, Prkg2, Prlr, Prss23, Prtg, Ptma, Rabep1, Rai14, Rara, Rassf10, Rdh11, Rfxank, Rin1,
Rassf4, Rin2, Rnf150, Rnf225, Rrp1b, Runx1, Runx3, Sertad4, Sgk1, Sh3pxd2a, Shisa8, Sinhcaf, Siral2, Slc1a4, Slc5a3, Slc5a9, Slc67a2, Snai2, Sorbs2, Sostdc1, Sox2, Sox4, St3gal4, Steap4, Stox2, Syn3,
Synpo, Tacc2, Tanc2, Tcf7l2, Tead4, Tfap2a, Tfap2b, Tfap4, Tgfb2, Thbs1, Tle3, Tln2, Tmcc3, Tnc, Tnfsf15, Tnnt2, Tnrc18, Tns4, TP63, Tpm1, Trib1, Trib2, Trim16, Trps1, Trpv3,
Trpv6, Tsc22d1, Tsr1, Uhrf2, Usp36, Vdac1, Vdr, Wnt7b, Wscd2, Wwp2, Xylt1, Zbtb7c, Zfhx3

Study: GSE201882, GSE201883
